Organism: Homo sapiens
Source: Harmonizome dataset Carcinogenome Chemical Perturbation Carcinogenicity Signatures
Set type: small molecule perturbation
Association: gene-small molecule perturbation associations by differential expression of gene following small molecule perturbation
Measurement: gene expression by L1000 assay

Increased expression (9):
PTGS2, CHMP6, ADO, ACAA1, DUSP11, HBA1, PDLIM1, PACSIN3, HBB

Decreased expression (6):
CCDC86 HEATR1 PFN1 TLCD3A WASHC4 S100A8

Gene list: CRCGN017_MCF10A.WT.HP_24H:H03
n-nitrosopiperidine 11.16 um perturbation at 24 h in MCF10A.WT.HP (Carcinogenome)
